CTNNB1 KO mouse GSE7430 sample 1462
Mus musculus, Enrichr library Gene Perturbations from GEO

Study: GSE7430
Set type: genes differentially expressed after knockdown, knockout, mutation or overexpression of the named gene
Resource: http://www.ncbi.nlm.nih.gov/geo/

Up-regulated or higher (383):
Thbs4, Syt13, Vegfd, Ackr3, Scg2, GM19651, Olfm1, Itpripl2, Pcp4, Cdhr1, Stmn2, Cthrc1, Vldlr, Xlr4c, D530037H12Rik, Pdgfrl, Pah, Pcolce, Setd3, AY036118, Fabp7, Zfp994, Ins1, Sytl4, Nherf1,
Ccn3, Myl9, AU015836, Csf1r, Lrrn4, Itga1, Rab30, Ckb, Copz2, Scara3, Cma1, E030016H06Rik, F11r, 9530086O07Rik, Hoxb5os, Shisa4, Hic1, Nid1, Rtl3, A230058F20Rik, Sfrp2, Id3, Jdp2, Dpysl3, Ecrg4,
Srgn, Sparc, 4833414E09Rik, Fkbp10, Cd248, Smim48, Cfap144, Col13a1, Tmem87a, Lyve1, Stab1, Ftl1, AI506816, Sema3d, Hepacam2, Lrrc17, Mylk, Gsn, Lrrtm1, H2-Aa, Pnma8b, Ndrg4, Mrc1, Plcxd3, Gcg,
Mfap4, P4ha1, Gdf10, Pim2, Nenf, Fgb, Serping1, Fcgrt, Alas2, Nhsl2, Fbln2, Rbp4, Rgs10, Vwf, Cryab, Stmn3, Anxa3, 5830427D02RIK, Lmcd1, Slc38a5, H2-Q2, Dab2, Asb4, Olfml1, H3c15,
Kctd12, Cxcl12, Myh8, Hbb-b1, Tmem119, Hbb-b2, Zfpm2, Gip, 3930401B19Rik, Crispld2, Slc24a3, Ogn, Eva1b, Col6a3, D130051D11Rik, Cd34, Pcsk1, Gng12, Try5, Col8a2, Klf4, Plxdc2, 2900001G08Rik, Tpm2, Cela2a,
Ppp1r3c, Arsi, Kctd14, Tle5, Elavl4, 1200016E24RIK, Rnase1, Plp1, Ddr2, Plac8, Gdap2, Fhl1, Dpt, Slc7a14, Fgf18, Aard, Cav1, Chga, Rhoj, Ppp1r3b, Rbm46, Ly86, Kdelr3, Atp6v0e2, Emp3,
Csgalnact1, Bace2, Zfp804a, Pmp22, Gpm6a, 1200015M12Rik, Cxcl13, Plpp5, Igf1, Sox2, Hspa1a, D9Ertd306e, Nefm, 5430434G16Rik, Ebf2, Abcc8, BC023969, Iapp, Pcdhb20, Ccdc80, Cldn11, Fbn2, Plekhg2, Mmp2, Maf,
Dstyk, Ahsp, Clec11a, C1rb, Osr1, Hba-a2, Procr, Ear12, Upk3b, Celf4, B3gnt9, Scg3, Pyy, Dcaf12l1, Pdlim4, Ifitm2, Arhgap36, Kcnk9, C130068B02Rik, Nefl, Col6a2, Pappa, Lgals1, Kazald1, LOC100503611,
Ldhb, Aqp4, Krt19, Prss3b, Smoc2, D2Ertd173e, Prss1, Gm19966, Ear2, Mllt11, Yif1b, Upp1, Cela3b, Sh3bgrl3, Ugt1a10, 1110006E14RIK, Mapk10, Icam2, Chl1, Fkbp1b, Apoe, Cpb1, Gch1, Adi1, Malat1,
Fstl1, Septin4, Tgfb1i1, Islr, Igfbp5, Pdpn, Dcn, Prrg3, Vnn1, Pygl, Pdia2, Serpina1a, Oxct1, Aoc3, C1qb, Nfix, Sox11, Pcsk2, Pdk4, Ccl11, Ahnak2, C230037E05RIK, Itih5, Afap1l2, H2-T23,
6230424C14Rik, Peg10, Scg5, Adm, GM2818, Amy2a4, 5930433N17Rik, Vat1l, Rian, Rspo3, Hoxb5, S100a10, Sez6l2, Hspa1b, Coro2b, Fam171b, Slc30a8, Slc16a14, Dubr, Dgkk, 2310022B05Rik, G6pc2, Prnp, Zcchc18, Ctla2a,
Tsks, Dkk2, Arhgap20, Colec12, Akap12, Aldh1a2, BC003331, Col1a2, Phox2a, 5031426D15Rik, Cmbl, Vip, Lgals3, Slitrk4, Ffar4, Upk1b, A930035E12RIK, Cnmd, Scara5, Ins2, Cavin3, Adh1, Lum, Bambi, P3h3,
Medag, A330001L22Rik, Fbln5, Susd2, Rtn1, Fbp1, Abi3bp, Thbs2, Pcdhb9, C1qtnf7, Fhod3, 5930436O19Rik, Agtr2, Fmod, Socs3, Ech1, 2610027H17Rik, Prss3, Isl1, Rbm45, Col14a1, Rgs18, Loxl1, Calml4, Adgrb3,
Egfl6, Gbp2, Enpep, Dlx1, Has2, Tgfb2, Maob, Il33, Plac9, Gng4, Postn, Ripply3, Ebf3, Pf4, Matn2, Alcam, Il1rl1, Nnat, Cpa3, Mgp, Cisd3, Crabp1, Vstm4, Tent5a, S100a6,
Sertad4b, Acta2, Hdc, 2310067E19Rik, Hexa, Pde5a, E430024C06RIK, Gpr17, Mettl23, Chodl, Htra3, Bsg, LOC552906, Ccl21a, Hcn1, Synpr, Lox, Ccn4, Col1a1, Ngp, Nucb2, Npy, B930025B16Rik, F13a1, Ace2,
Col6a1, Tcf21, Ctss, Gm3924, Gnb4, Tyrobp, D430033H22Rik, Ier5

Down-regulated or lower (217):
1810010K12Rik, 2010315B03Rik, 2610318N02Rik, 2900054C01Rik, 3110009E18Rik, 5530402H23Rik, 6030498E09Rik, Acan, Acsl5, Adamts1, Afg2b, Afm, Akap9, Akr1c19, Aldh1b1, Aldh1l2, Alg13, Ambp, Ankrd49, Ap1s3, Apcs, Appl2, Atp11b, Atpaf1, AU020206,
BB182297, BC094435, Bend3, Bex4, Bmi1, Bub1, Ccdc122, Ccdc198, Cckar, Ccnb2, Cd2ap, Cdc6, Cdca7l, Cdcp1, Cdk1, Cdk5rap1, Cela1, Cenpe, Cenph, Cenpi, Cep290, Cfi, Chac2, Chaserr, Chchd4,
Clca1, Cldn10, Cldn12, Cntln, Cntnap4, Col9a1, Cop1, Coq2, Cpa2, Cracdl, Cth, D630039A03Rik, Dars2, Ddb2, Ddx59, Depdc1a, Crp, Dram1, Dusp9, Ect2, Eif3j1, Elf5, Espl1, Esrp1, Fam162b,
Frem2, G2e3, Gamt, Gc, Gemin6, Ggh, Gjb2, Gk5, Glmn, Gm12508, Gm14226, Gm14288, Gm14326, Gm14419, Gm16136, Gm2223, Gm2897, Gm3373, Gm6756, Gmnn, Gnl3, Gpatch4, Gstcd, Gt(ROSA)26Sor, Gtf2h2,
Haus1, Haus3, Hbb-bh1, Hhex, Hikeshi, Hirip3, Hmcn1, Hmga1b, Hmga2, Hmgb3, Hnrnpf, Homer2, Hpgd, Idi1, Ifi202b, Ifrd1, Ift70a1, Kdm8, L1td1, Lama1, Lipt2, Mab21l3, Macc1, Marveld2, Med21,
Mettl25, Mettl28, Mettl5, Mirlet7d, Mlh1, Msh6, Muc1, Nadk2, Naf1, Nbn, Ndufaf1, Ndufaf2, Nhp2, Niban1, Ninl, Nit2, Nop58, Nup37, Nup43, Oard1, Ocln, Olfm4, Onecut1, Ormdl1, Mia,
P2rx1, Pamr1, Parl, Pbk, Pex7, Pgcka1, Pigf, Phgdh, Phtf1, Pla1a, Pm20d1, Pno1, Polr3g, Ppa2, Ppil1, Psat1, Psmb7, Ptf1a, Ptpn3, Qsox2, Rabggtb, Rad1, Rad54b, Rbmx2, Rgn,
Rnaseh1, Rpa3, Rprm, Rps6ka6, Serpina10, Serpina6, Serpini2, Spp1, Slc15a2, Slc33a1, Snhg4, Snord47, Snx14, Snx7, Sos2, Spaca1, Stx4a, Sucnr1, Tdp2, Tex30, Timm13, Timm21, Tinag, Tipin, Tmed6,
Tmem14a, Tmem54, Ttpa, Uchl3, Ugt2b34, Ugt2b35, Ugt2b36, Usp33, Vtn, Wdhd1, Wfdc15b, Wfdc2, Yars2, Zfand1, Zfp326, Zfp982, Zwilch
